Gene set: LIPT1
Species: Homo sapiens
Database: Harmonizome dataset CM4AI KOLF21J CRISPRi Gene Perturbation Atlas
Description: lipoyltransferase 1. The process of transferring lipoic acid to proteins is a two-step process. The first step is the activation of lipoic acid by lipoate-activating enzyme to form lipoyl-AMP. For the second step, the protein encoded by this gene transfers the lipoyl moiety to apoproteins. Alternative splicing results in multiple transcript variants. A related pseudogene has been identified on chromosome 13. Read-through transcription also exists between this gene and the neighboring downstream mitochondrial ribosomal protein L30 (MRPL30) gene. [provided by RefSeq, Mar 2011] (NCBI Entrez Gene Database, 51601)
Set type: gene perturbation
Association: gene-gene perturbation associations by differential expression of gene A following perturbation of gene B
Measurement: gene expression by RNA-seq

Increased expression (223):
CD274 SKOR1 CDKN2B DSG3 TUBB8 SLC30A2 NEU4 MFAP5 SLC39A2 TMEM191B MRPL53 ZNF467 AGTR1 VTN MS4A4A SLC26A9 CTRC NPPC SLC46A3 HCRTR1 GCKR NOTUM ANKS3 PCDHGA11 SMCO1
GPT TPH1 KRTAP13-4 CACNG3 GALNT5 CEACAM21 RNASE9 RAMP3 STAP1 C9orf152 FSCN2 SLC28A2 SOWAHB NPIPA8 SPACA5 KCNU1 SPAG8 SOX30 ABCC9 CIMIP1 ZAR1 ROPN1L SRGN C20orf202 ASB5
MIOX FOXC1 WNT16 DEFB108B EPOP DYNLT4 REELD1 H2BK1 MYMK EZHIP GLYATL1B MAJIN MEIOSIN GARIN6 FCMR GCSAM C15orf62 CLDN2 CLDN9 PTPRB RAET1E CFHR5 GJA5 HLF FAM187B
PTGDR2 GOLGA7B SLC9A3 OR7D2 ZG16B LRRN4CL TINAG TMEM119 LRRC3C S100P FOXI2 LAPTM5 TAS2R46 LCN9 CYP26B1 OR56A3 SIAH3 OXGR1 TCEA3 APLNR ANKRD20A1 KCNK9 MYF6 ITGA8 TBX1
IL9R SMIM22 SLC17A8 S100Z DHH RGSL1 GLOD5 PTGIR PRM1 WFDC5 HPX C11orf97 SERPINB11 APOC2 CERKL CSTA SERPINA5 VWA3B IL19 CDK20 KCNC2 SCNN1B FCRL4 FGF10 SLC17A3
APOL3 CHAT CETP CD8A GRAP2 GOLGA8R CCDC166 MAGEA10 PSG11 TGM3 TGM6 AMER3 DDX4 CYBB PGR PRSS54 AGR2 TMIGD2 C1orf105 NAT2 LPAR5 GLRX PCDHAC2 CXorf58 ABCA10
GAGE10 NPM2 FAM178B TANC1 MMP17 TSC22D2 SNX12 LXN DENND5A S100A10 EFL1 ADHFE1 FEN1 ZNF417 EEF1A1 ENDOV BBLN RIMS3 PHKB APOBEC4 AKR1C2 AKR1D1 MAT2A FGF14 RABAC1
HACD4 SEPTIN8 IARS1 RNF180 CRB1 ADORA2B ADAMTSL5 BACC1 TMEM233 RNF10 NDUFA2 RPS10 TRAF6 RB1 SNRPE ENO2 UTP11 PLEKHM2 SLC39A7 ZNF571 ZNF182 PTPRQ MYBPC1 LEP SIM1
RTL4 SERPINE3 TOMM20L RNF126 PIK3AP1 RFNG SRRD LSM8 ZNF133 DDB1 IVD MCOLN3 ARFGEF3 RMI1 MCM4 HS6ST1 ZNF28 EBLN1 PPA1 COX7A2 PARS2 SLC41A3 GSTA4

Decreased expression (117):
- TGM1 (transglutaminase 1)
- UPK3A (uroplakin 3A)
- IL11RA (interleukin 11 receptor subunit alpha)
- PAGE4 (PAGE family member 4)
- ALOX15 (arachidonate 15-lipoxygenase)
- CXCR5 (C-X-C motif chemokine receptor 5)
- ARR3 (arrestin 3)
- GABRA1 (gamma-aminobutyric acid type A receptor subunit alpha1)
- LGR5 (leucine rich repeat containing G protein-coupled receptor 5)
- GALR3 (galanin receptor 3)
- KLLN (killin, p53 regulated DNA replication inhibitor)
- ST18 (ST18 C2H2C-type zinc finger transcription factor)
- SNAI2 (snail family transcriptional repressor 2)
- SOST (sclerostin)
- DBH (dopamine beta-hydroxylase)
- GGN (gametogenetin)
- SPMIP9 (sperm microtubule inner protein 9)
- TBX20 (T-box transcription factor 20)
- NPIPB9 (nuclear pore complex interacting protein family member B9)
- NAT1 (N-acetyltransferase 1)
- MYOCOS (myocilin opposite strand)
- CCN5 (cellular communication network factor 5)
- SLC49A3 (solute carrier family 49 member 3)
- TEX29 (testis expressed 29)
- MDFIC2 (MyoD family inhibitor domain containing 2)
- PHOX2A (paired like homeobox 2A)
- KRTAP5-11 (keratin associated protein 5-11)
- IGIP (IgA inducing protein)
- NMBR (neuromedin B receptor)
- DAW1 (dynein assembly factor with WD repeats 1)
- MYOT (myotilin)
- TAF4B (TATA-box binding protein associated factor 4b)
- SPATS1 (spermatogenesis associated serine rich 1)
- PROC (protein C, inactivator of coagulation factors Va and VIIIa)
- CNBD2 (cyclic nucleotide binding domain containing 2)
- KMO (kynurenine 3-monooxygenase)
- ZNF446 (zinc finger protein 446)
- DNAJB5 (DnaJ heat shock protein family (Hsp40) member B5)
- SLC6A11 (solute carrier family 6 member 11)
- NAA10 (N-alpha-acetyltransferase 10, NatA catalytic subunit)
- S100A16 (S100 calcium binding protein A16)
- ERVK3-1 (endogenous retrovirus group K3 member 1)
- IRX3 (iroquois homeobox 3)
- CHST3 (carbohydrate sulfotransferase 3)
- EPS8L1 (EPS8 signaling adaptor L1)
- PNPLA2 (patatin like domain 2, triacylglycerol lipase)
- ELOA (elongin A)
- NTMT2 (N-terminal Xaa-Pro-Lys N-methyltransferase 2)
- GCNT7 (glucosaminyl (N-acetyl) transferase family member 7)
- GTF2A1L (general transcription factor IIA subunit 1 like)
- FGD6 (FYVE, RhoGEF and PH domain containing 6)
- RBM12B (RNA binding motif protein 12B)
- ZNF746 (zinc finger protein 746)
- ZNF732 (zinc finger protein 732)
- MATN1 (matrilin 1)
- IFRD2 (interferon related developmental regulator 2)
- CD200R1L (CD200 receptor 1 like)
- DZIP1 (DAZ interacting zinc finger protein 1)
- FUBP3 (far upstream element binding protein 3)
- PDCD6 (programmed cell death 6)
- SDHB (succinate dehydrogenase complex iron sulfur subunit B)
- UCP3 (uncoupling protein 3)
- FGD3 (FYVE, RhoGEF and PH domain containing 3)
- CCDC152 (coiled-coil domain containing 152)
- GIPR (gastric inhibitory polypeptide receptor)
- ZDHHC3 (zDHHC palmitoyltransferase 3)
- PTPN21 (protein tyrosine phosphatase non-receptor type 21)
- MTMR3 (myotubularin related protein 3)
- PRCD (photoreceptor disc component)
- MMS19 (MMS19 cytosolic iron-sulfur assembly component)
- SLC30A9 (solute carrier family 30 member 9)
- B4GAT1 (beta-1,4-glucuronyltransferase 1)
- SMARCD1 (SWI/SNF related BAF chromatin remodeling complex subunit D1)
- VGLL3 (vestigial like family member 3)
- NCF2 (neutrophil cytosolic factor 2)
- GIPC2 (GIPC PDZ domain containing family member 2)
- FAM227A (family with sequence similarity 227 member A)
- CD52 (CD52 molecule)
- TAMALIN (trafficking regulator and scaffold protein tamalin)
- TMEM196 (transmembrane protein 196)
- HBEGF (heparin binding EGF like growth factor)
- CAB39L (calcium binding protein 39 like)
- SMARCC1 (SWI/SNF related BAF chromatin remodeling complex subunit C1)
- SLC35C1 (solute carrier family 35 member C1)
- DCPS (decapping enzyme, scavenger)
- KCNIP1 (potassium voltage-gated channel interacting protein 1)
- MRPL57 (mitochondrial ribosomal protein L57)
- MMP28 (matrix metallopeptidase 28)
- RNF122 (ring finger protein 122)
- TTLL9 (tubulin tyrosine ligase like 9)
- ANTXR2 (ANTXR cell adhesion molecule 2)
- LRP2BP (LRP2 binding protein)
- PTPRZ1 (protein tyrosine phosphatase receptor type Z1)
- KCNK5 (potassium two pore domain channel subfamily K member 5)
- MYOM1 (myomesin 1)
- RALA (RAS like proto-oncogene A)
- COL2A1 (collagen type II alpha 1 chain)
- MIMS1 (mitochondrial inner membrane structural 1)
- GUCA1A (guanylate cyclase activator 1A)
- PFKFB1 (6-phosphofructo-2-kinase/fructose-2,6-biphosphatase 1)
- C1orf87 (chromosome 1 open reading frame 87)
- CA4 (carbonic anhydrase 4)
- AOC3 (amine oxidase copper containing 3)
- ARAP2 (ArfGAP with RhoGAP domain, ankyrin repeat and PH domain 2)
- ADGRG3 (adhesion G protein-coupled receptor G3)
- G0S2 (G0/G1 switch 2)
- AP4S1 (adaptor related protein complex 4 subunit sigma 1)
- PNO1 (partner of NOB1 homolog)
- DNAJC8 (DnaJ heat shock protein family (Hsp40) member C8)
- UTP23 (UTP23 small subunit processome component)
- TADA3 (transcriptional adaptor 3)
- ANGPT2 (angiopoietin 2)
- LOXL1 (lysyl oxidase like 1)
- STAU2 (staufen double-stranded RNA binding protein 2)
- SEMA7A (semaphorin 7A (JohnMiltonHagen blood group))
- EFHB (EF-hand domain family member B)
- DRC8 (dynein regulatory complex subunit 8)
